Organism: Homo sapiens
Source: Harmonizome dataset LINCS L1000 CMAP Chemical Perturbation Consensus Signatures
Set type: small molecule perturbation
Association: gene-small molecule associations by differential expression of gene following small molecule perturbation
Measurement: gene expression by L1000 assay

Increased expression (74):
- MARCO (macrophage receptor with collagenous structure)
- RAB11FIP2 (RAB11 family interacting protein 2)
- ZNF552 (zinc finger protein 552)
- EMX2 (empty spiracles homeobox 2)
- SSR2 (signal sequence receptor subunit 2)
- ZNF516 (zinc finger protein 516)
- MKNK1 (MAPK interacting serine/threonine kinase 1)
- RPL18 (ribosomal protein L18)
- HOXA5 (homeobox A5)
- MTMR11 (myotubularin related protein 11)
- PLSCR3 (phospholipid scramblase 3)
- ATP1B3 (ATPase Na+/K+ transporting subunit beta 3)
- UBA52 (ubiquitin A-52 residue ribosomal protein fusion product 1)
- SLC16A4 (solute carrier family 16 member 4)
- SIGLEC1 (sialic acid binding Ig like lectin 1)
- MBNL2 (muscleblind like splicing regulator 2)
- NMT2 (N-myristoyltransferase 2)
- DAP3 (death associated protein 3)
- SIM1 (SIM bHLH transcription factor 1)
- WASF3 (WASP family member 3)
- SLC12A1 (solute carrier family 12 member 1)
- PSMD4 (proteasome 26S subunit ubiquitin receptor, non-ATPase 4)
- KIF16B (kinesin family member 16B)
- ITGB6 (integrin subunit beta 6)
- SPATA7 (spermatogenesis associated 7)
- HAX1 (HCLS1 associated protein X-1)
- MAMLD1 (mastermind like domain containing 1)
- MTERF3 (mitochondrial transcription termination factor 3)
- DZIP1 (DAZ interacting zinc finger protein 1)
- MOXD1 (monooxygenase DBH like 1)
- CLPS (colipase)
- BUD23 (BUD23 rRNA methyltransferase and ribosome maturation factor)
- CNR1 (cannabinoid receptor 1)
- RAPGEFL1 (Rap guanine nucleotide exchange factor like 1)
- OR7E24 (olfactory receptor family 7 subfamily E member 24)
- NR2F1 (nuclear receptor subfamily 2 group F member 1)
- ATP2B1 (ATPase plasma membrane Ca2+ transporting 1)
- ZNF14 (zinc finger protein 14)
- GPM6A (glycoprotein M6A)
- MRC2 (mannose receptor C-type 2)
- PDIA2 (protein disulfide isomerase family A member 2)
- RPS14P3 (ribosomal protein S14 pseudogene 3)
- SCNM1 (sodium channel modifier 1)
- HCRTR1 (hypocretin receptor 1)
- ARPP19 (cAMP regulated phosphoprotein 19)
- PRDM11 (PR/SET domain 11)
- RPL24 (ribosomal protein L24)
- GNRH1 (gonadotropin releasing hormone 1)
- IRGQ (immunity related GTPase Q)
- CTRB2 (chymotrypsinogen B2)
- VGLL1 (vestigial like family member 1)
- EIF3K (eukaryotic translation initiation factor 3 subunit K)
- MT1X (metallothionein 1X)
- CHRNB2 (cholinergic receptor nicotinic beta 2 subunit)
- GEMIN7 (gem nuclear organelle associated protein 7)
- LZTS3 (leucine zipper tumor suppressor family member 3)
- AHI1 (Abelson helper integration site 1)
- SMPDL3A (sphingomyelin phosphodiesterase acid like 3A)
- PRLR (prolactin receptor)
- NAALADL1 (N-acetylated alpha-linked acidic dipeptidase like 1)
- DYNLT1 (dynein light chain Tctex-type 1)
- ARHGAP6 (Rho GTPase activating protein 6)
- ZNF250 (zinc finger protein 250)
- PPP3CC (protein phosphatase 3 catalytic subunit gamma)
- CNDP2 (carnosine dipeptidase 2)
- BCS1L (BCS1 ubiquinol-cytochrome c reductase complex chaperone)
- TSPAN9 (tetraspanin 9)
- RPS5 (ribosomal protein S5)
- KL (klotho)
- CXCR6 (C-X-C motif chemokine receptor 6)
- ZNF365 (zinc finger protein 365)
- PRSS12 (serine protease 12)
- HYDIN (HYDIN axonemal central pair apparatus protein)
- AIP (AHR interacting HSP90 co-chaperone)

Decreased expression (73):
NMT1, PSMD10, TOPBP1, PRPS1, METRN, EIF4G1, RBM41, STAT5B, GYG2, STAG1, TSHR, RNF121, LZTFL1, ADRA1D, IL1RN, TAF1, HIRA, ATG4A, NXT2, SMCP, VEGFB, BEX4, KIF18B, GPATCH4, MSL2,
ARMCX2, CFDP1, CDV3, MLH1, CD47, PHKA2, RUSF1, RFXAP, POGLUT1, MORC4, GRK4, FUT7, RALB, PRR14L, UBE2L3, TG, PSME3, ZFHX3, TBC1D22B, ATP6V0E2, ETS2, POLA1, SMG1, HNRNPH2, MIR600HG,
NRIP1, HMGCS1, MTARC1, USP27X, EXOC2, UTP3, CMTR1, ZPBP, ANGPTL2, RAP2B, CAND1, XK, PBRM1, HHEX, DCSTAMP, PLVAP, CX3CR1, ITGB2, ARMCX6, PNPLA3, SMCO4, SP2, TMEM151B

Gene list: BRD-K28431799
